Gene list: Gefitinib_CHP-212
Species: Homo sapiens
Database: Harmonizome dataset Tahoe Therapeutics Tahoe 100M Perturbation Atlas
Description: Gefitinib perturbation in CHP-212 cell line (Tahoe Therapeutics)
Set type: drug perturbation
Association: gene-drug perturbation associations by differential expression of gene following drug perturbation
Measurement: gene expression by RNA-seq

Increased expression (100):
VCL, AKAP12, FAM13A, KDM3A, HELZ, FNDC3B, UBR5, DSCAM, ZSWIM6, WAC, HSP90AB1, HNRNPC, VMP1, VEGFA, OGA, TLE4, BNIP3L, CNOT1, HSPA5, COPA, INTS6, ARIH1, NFE2L1, DYRK1A, GPBP1,
PPM1D, TENT5A, SOX9, FERMT2, CASC3, HILPDA, NUP58, FXR1, NPEPPS, HNRNPDL, PDLIM5, STARD4, USP9X, ZMAT3, PPP1R15B, USP15, MDM2, HIVEP2, AUH, ADAMTS1, ZC3H11A, PDIA6, HOOK2, NR4A3, SETD5,
HUWE1, ANXA2, RPS6KB1, BCAT1, BIRC2, ARID5B, GPRC5A, PDIA3, DDX3Y, TAF1D, DST, FHIP1A, RSRC2, DDIT4, EIF4B, MMAB, SENP6, MARCHF6, TMED2, ENAH, ZMIZ1, HSPA8, GOLGA4, ASCC3, SRP54,
AFF4, CTNND1, WDR49, BCL2L13, MED13, EP300, PTK2, RAP1B, SEC31A, HOMER1, DTNA, EEF1A1, TOB1, HNRNPH3, KMT2C, YTHDC1, TP53BP1, MEMO1, SEC24D, DDR2, ACIN1, PEAK1, ACTR3, SUCO, GLCCI1

Decreased expression (100):
- DDX1 (DEAD-box helicase 1)
- GAPDH (glyceraldehyde-3-phosphate dehydrogenase)
- NRG1 (neuregulin 1)
- LSAMP (limbic system associated membrane protein)
- NALF1 (NALCN channel auxiliary factor 1)
- RPL35A (ribosomal protein L35a)
- RPS6 (ribosomal protein S6)
- TRIO (trio Rho guanine nucleotide exchange factor)
- RPL23 (ribosomal protein L23)
- BCAS3 (BCAS3 microtubule associated cell migration factor)
- PTPRD (protein tyrosine phosphatase receptor type D)
- SYT1 (synaptotagmin 1)
- IGF2 (insulin like growth factor 2)
- COL1A1 (collagen type I alpha 1 chain)
- RPL19 (ribosomal protein L19)
- IFI16 (interferon gamma inducible protein 16)
- RPL38 (ribosomal protein L38)
- ACTG1 (actin gamma 1)
- RPLP1 (ribosomal protein lateral stalk subunit P1)
- GULP1 (GULP PTB domain containing engulfment adaptor 1)
- PABPC1 (poly(A) binding protein cytoplasmic 1)
- VIM (vimentin)
- B2M (beta-2-microglobulin)
- BPTF (bromodomain PHD finger transcription factor)
- TMSB10 (thymosin beta 10)
- TPT1 (tumor protein, translationally-controlled 1)
- BMPR2 (bone morphogenetic protein receptor type 2)
- LRFN5 (leucine rich repeat and fibronectin type III domain containing 5)
- KLHL13 (kelch like family member 13)
- RBMS3 (RNA binding motif single stranded interacting protein 3)
- RPS24 (ribosomal protein S24)
- TRIB2 (tribbles pseudokinase 2)
- SMARCC1 (SWI/SNF related BAF chromatin remodeling complex subunit C1)
- TMTC2 (transmembrane O-mannosyltransferase targeting cadherins 2)
- HSPD1 (heat shock protein family D (Hsp60) member 1)
- RPL37A (ribosomal protein L37a)
- ZBTB20 (zinc finger and BTB domain containing 20)
- THSD4 (thrombospondin type 1 domain containing 4)
- TBX2 (T-box transcription factor 2)
- PDE4D (phosphodiesterase 4D)
- HSP90AA1 (heat shock protein 90 alpha family class A member 1)
- PTMA (prothymosin alpha)
- GATA3 (GATA binding protein 3)
- KPNB1 (karyopherin subunit beta 1)
- H3-3B (H3.3 histone B)
- SMYD3 (SET and MYND domain containing 3)
- RPL26 (ribosomal protein L26)
- RNF213 (ring finger protein 213)
- DNAH14 (dynein axonemal heavy chain 14)
- RPL34 (ribosomal protein L34)
- RPS19 (ribosomal protein S19)
- RPL12 (ribosomal protein L12)
- CUX1 (cut like homeobox 1)
- NCAM2 (neural cell adhesion molecule 2)
- DDX17 (DEAD-box helicase 17)
- DPH6 (diphthamine biosynthesis 6)
- PARP14 (poly(ADP-ribose) polymerase family member 14)
- RPS14 (ribosomal protein S14)
- TOMM20 (translocase of outer mitochondrial membrane 20)
- EIF1 (eukaryotic translation initiation factor 1)
- DCAF7 (DDB1 and CUL4 associated factor 7)
- ANGPT1 (angiopoietin 1)
- RPL32 (ribosomal protein L32)
- BICD1 (BICD cargo adaptor 1)
- IMMP2L (inner mitochondrial membrane peptidase subunit 2)
- CADM2 (cell adhesion molecule 2)
- HIP1 (huntingtin interacting protein 1)
- FTL (ferritin light chain)
- FHIT (fragile histidine triad diadenosine triphosphatase)
- LPIN1 (lipin 1)
- AOPEP (aminopeptidase O (putative))
- DLC1 (DLC1 Rho GTPase activating protein)
- PCDH9 (protocadherin 9)
- ZNF804A (zinc finger protein 804A)
- GNAS (GNAS complex locus)
- LRRFIP1 (LRR binding FLII interacting protein 1)
- ATRX (ATRX chromatin remodeler)
- RBM20 (RNA binding motif protein 20)
- AHNAK (AHNAK nucleoprotein)
- ASH1L (ASH1 like histone lysine methyltransferase)
- NRP1 (neuropilin 1)
- FOXP1 (forkhead box P1)
- ANTXR1 (ANTXR cell adhesion molecule 1)
- S100A9 (S100 calcium binding protein A9)
- RPL31 (ribosomal protein L31)
- TCF7L2 (transcription factor 7 like 2)
- RPS23 (ribosomal protein S23)
- KTN1 (kinectin 1)
- RPS21 (ribosomal protein S21)
- COL4A5 (collagen type IV alpha 5 chain)
- RPS12 (ribosomal protein S12)
- RPS27 (ribosomal protein S27)
- EIF5B (eukaryotic translation initiation factor 5B)
- EIF3A (eukaryotic translation initiation factor 3 subunit A)
- RPS15 (ribosomal protein S15)
- NREP (neuronal regeneration related protein)
- GPATCH8 (G-patch domain containing 8)
- REV3L (REV3 like, DNA directed polymerase zeta catalytic subunit)
- ITFG1 (integrin alpha FG-GAP repeat containing 1)
- PRKDC (protein kinase, DNA-activated, catalytic subunit)
